# CPC008 VCAP 6H-ncgc00242364-01-10.0

Organism: Homo sapiens
Source: Enrichr library LINCS L1000 Chem Pert
Set type: genes differentially expressed after treatment with a drug or compound
Resource: https://clue.io/

Up-regulated or higher (20):
NOTCH1 DSG2 CLTA CIZ1 EP400 DLGAP4 AKR1C1 MSH6 BATF CA12 ARHGAP28 NAXD CLPX DNAJC9 CDK2 CACYBP ABL1 CBFA2T2 DLGAP1 TMEM259

Down-regulated or lower (9):
RPL28, AFF1, CEP97, ASCL1, CACNB2, BLNK, NPRL3, DUSP4, SMPD1
